Gene list: LJP009 PC3 24H-PF-3758309-0.12
Species: Homo sapiens
Database: Enrichr library LINCS L1000 Chem Pert
Set type: genes differentially expressed after treatment with a drug or compound
Resource: https://clue.io/

Up-regulated or higher (83):
ADGRG2 AGR2 AKR1B10 AOPEP AREG ARFIP2 CALCA CALM1 CCDC92 CDKN1A CEMIP COL4A1 CSRP1 CXCL1 CXCL13 DNAJC12 DNAJC6 DSP EAPP EFNB2 ETNK1 FAM30A FCGBP FLNB GPRC5A
GPX2 H2AC6 H2BC12 HSPA1A IDS IGHD IGHM IGKC IGKV1-5 IGL IL6ST IRS2 ITM2C KRT18 KRT8 LAMB1 LGALS4 LGMN LMNA LXN MAPT ME1 MEOX2 MIR22HG MT1F
MUC4 NACC2 NXN P4HTM PALLD PBXIP1 PI3 PIEZO2 PPP1R3C RABAC1 RHOB S100A10 SDC4 SEL1L3 SERPINA3 SERPINB1 SERPINB6 SERPINB9 SLC12A2 SPAG4 SPINK1 SPINK2 SRGN TFF1 TICAM1
TMEM59 TNFRSF10B TPD52 TUBB2A UBR4 UGDH VCL XIST

Down-regulated or lower (66):
- AKAP1 (A-kinase anchoring protein 1)
- ANP32E (acidic nuclear phosphoprotein 32 family member E)
- ASPM (assembly factor for spindle microtubules)
- AUTS2 (activator of transcription and developmental regulator AUTS2)
- AZGP1 (alpha-2-glycoprotein 1, zinc-binding)
- BID (BH3 interacting domain death agonist)
- CAMP (cathelicidin antimicrobial peptide)
- CCNB2 (cyclin B2)
- CENPF (centromere protein F)
- CENPU (centromere protein U)
- CLEC2B (C-type lectin domain family 2 member B)
- CYP4B1 (cytochrome P450 family 4 subfamily B member 1)
- DTL (denticleless E3 ubiquitin protein ligase adapter)
- FEN1 (flap structure-specific endonuclease 1)
- G0S2 (G0/G1 switch 2)
- GINS2 (GINS complex subunit 2)
- GLUL (glutamate-ammonia ligase)
- GPNMB (glycoprotein nmb)
- H2BC8 (H2B clustered histone 8)
- HBB (hemoglobin subunit beta)
- HBD (hemoglobin subunit delta)
- HMGB1 (high mobility group box 1)
- HMGB2 (high mobility group box 2)
- IFI16 (interferon gamma inducible protein 16)
- IGL (immunoglobulin lambda locus)
- IGLL1 (immunoglobulin lambda like polypeptide 1)
- KIF14 (kinesin family member 14)
- KIF20A (kinesin family member 20A)
- LAMP5 (lysosome associated membrane protein 5)
- LRRC17 (leucine rich repeat containing 17)
- MAPKAPK3 (MAPK activated protein kinase 3)
- MCM2 (minichromosome maintenance complex component 2)
- MCM3 (minichromosome maintenance complex component 3)
- MCM5 (minichromosome maintenance complex component 5)
- MPZL2 (myelin protein zero like 2)
- MSH6 (mutS homolog 6)
- NR1H2 (nuclear receptor subfamily 1 group H member 2)
- NUSAP1 (nucleolar and spindle associated protein 1)
- PAK1 (p21 (RAC1) activated kinase 1)
- PARP2 (poly(ADP-ribose) polymerase 2)
- PCLAF (PCNA clamp associated factor)
- PCNA (proliferating cell nuclear antigen)
- PIK3R1 (phosphoinositide-3-kinase regulatory subunit 1)
- PLAAT4 (phospholipase A and acyltransferase 4)
- RANBP1 (RAN binding protein 1)
- RBBP8 (RB binding protein 8, endonuclease)
- RBMS1 (RNA binding motif single stranded interacting protein 1)
- RFC2 (replication factor C subunit 2)
- RFC3 (replication factor C subunit 3)
- RRM2 (ribonucleotide reductase regulatory subunit M2)
- SCGB1D2 (secretoglobin family 1D member 2)
- SCGB2A1 (secretoglobin family 2A member 1)
- SERINC5 (serine incorporator 5)
- SERPINE1 (serpin family E member 1)
- SFRP1 (secreted frizzled related protein 1)
- SPART (spartin)
- STMN1 (stathmin 1)
- SUV39H1 (SUV39H1 histone lysine methyltransferase)
- SUZ12 (SUZ12 polycomb repressive complex 2 subunit)
- TACSTD2 (tumor associated calcium signal transducer 2)
- TNFSF10 (TNF superfamily member 10)
- TOP2A (DNA topoisomerase II alpha)
- TRD (T cell receptor delta locus)
- TUBB (tubulin beta class I)
- TYMS (thymidylate synthetase)
- WNT5A (Wnt family member 5A)
